CPC014 PC3 6H-BRD-K83972459-10.0
Homo sapiens, Enrichr library LINCS L1000 Chem Pert

Set type: genes differentially expressed after treatment with a drug or compound
Resource: https://clue.io/

Up-regulated or higher (100):
- SZRD1 (SUZ RNA binding domain containing 1)
- GULP1 (GULP PTB domain containing engulfment adaptor 1)
- KCNMA1 (potassium calcium-activated channel subfamily M alpha 1)
- HTR5A (5-hydroxytryptamine receptor 5A)
- HMBS (hydroxymethylbilane synthase)
- ETV2 (ETS variant transcription factor 2)
- TNFAIP8 (TNF alpha induced protein 8)
- CALU (calumenin)
- TBC1D9B (TBC1 domain family member 9B)
- GYS1 (glycogen synthase 1)
- MOCS2 (molybdenum cofactor synthesis 2)
- AURKA (aurora kinase A)
- DNMT3L (DNA methyltransferase 3 like)
- AHCYL2 (adenosylhomocysteinase like 2)
- BCL7C (BAF chromatin remodeling complex subunit BCL7C)
- CFAP68 (cilia and flagella associated protein 68)
- WASHC4 (WASH complex subunit 4)
- NCR3 (natural cytotoxicity triggering receptor 3)
- CDKL3 (cyclin dependent kinase like 3)
- PGGT1B (protein geranylgeranyltransferase type I subunit beta)
- C11orf71 (chromosome 11 open reading frame 71)
- C5 (complement C5)
- DCLK1 (doublecortin like kinase 1)
- KCND3 (potassium voltage-gated channel subfamily D member 3)
- CALD1 (caldesmon 1)
- CHRDL1 (chordin like 1)
- LETM1 (leucine zipper and EF-hand containing transmembrane protein 1)
- XK (X-linked Kx blood group antigen, Kell and VPS13A binding protein)
- NPHS1 (NPHS1 adhesion molecule, nephrin)
- ENTREP3 (endosomal transmembrane epsin interactor 3)
- C2CD2L (C2CD2 like)
- PRCP (prolylcarboxypeptidase)
- CENPN (centromere protein N)
- SLC27A3 (solute carrier family 27 member 3)
- GNAQ (G protein subunit alpha q)
- P4HA2 (prolyl 4-hydroxylase subunit alpha 2)
- GRIK1 (glutamate ionotropic receptor kainate type subunit 1)
- CLEC4A (C-type lectin domain family 4 member A)
- JMJD7 (jumonji domain containing 7)
- DHX38 (DEAH-box helicase 38)
- PTGES (prostaglandin E synthase)
- NAP1L1 (nucleosome assembly protein 1 like 1)
- APOE (apolipoprotein E)
- AKR1C2 (aldo-keto reductase family 1 member C2)
- TAF1A (TATA-box binding protein associated factor, RNA polymerase I subunit A)
- NBR1 (NBR1 autophagy cargo receptor)
- DHRS12 (dehydrogenase/reductase 12)
- MEIS3P1 (Meis homeobox 3 pseudogene 1)
- ADH5 (alcohol dehydrogenase 5 (class III), chi polypeptide)
- CCND2 (cyclin D2)
- CFH (complement factor H)
- PLPBP (pyridoxal phosphate binding protein)
- BHMT2 (betaine--homocysteine S-methyltransferase 2)
- GZMH (granzyme H)
- RTN3 (reticulon 3)
- CHMP4A (charged multivesicular body protein 4A)
- CD4 (CD4 molecule)
- SMC1A (structural maintenance of chromosomes 1A)
- ZNF329 (zinc finger protein 329)
- CAPN10 (calpain 10)
- EI24 (EI24 autophagy associated transmembrane protein)
- NOX4 (NADPH oxidase 4)
- TCP11L1 (t-complex 11 like 1)
- PWP1 (PWP1 homolog, endonuclein)
- GNAI3 (G protein subunit alpha i3)
- NOTCH1 (notch receptor 1)
- ITGA4 (integrin subunit alpha 4)
- GET3 (guided entry of tail-anchored proteins factor 3, ATPase)
- MT1G (metallothionein 1G)
- PRDM4 (PR/SET domain 4)
- AKAP13 (A-kinase anchoring protein 13)
- FOXC2 (forkhead box C2)
- EPOR (erythropoietin receptor)
- ANK1 (ankyrin 1)
- RSU1 (Ras suppressor protein 1)
- FAM182B (family with sequence similarity 182 member B)
- UBE2C (ubiquitin conjugating enzyme E2 C)
- LAMB4 (laminin subunit beta 4)
- ATP6V0A1 (ATPase H+ transporting V0 subunit a1)
- PTPN21 (protein tyrosine phosphatase non-receptor type 21)
- C1orf116 (chromosome 1 open reading frame 116)
- NEU2 (neuraminidase 2)
- ITGB1BP1 (integrin subunit beta 1 binding protein 1)
- KIF15 (kinesin family member 15)
- ODR4 (odr-4 GPCR localization factor homolog)
- TMEM97 (transmembrane protein 97)
- ABI2 (abl interactor 2)
- APBB2 (amyloid beta precursor protein binding family B member 2)
- LAP3 (leucine aminopeptidase 3)
- MEAK7 (MTOR associated protein MEAK7)
- CLIP1 (CAP-Gly domain containing linker protein 1)
- LAMP2 (lysosome associated membrane protein 2)
- ZNF83 (zinc finger protein 83)
- HIGD1B (HIG1 hypoxia inducible domain family member 1B)
- ABR (ABR activator of RhoGEF and GTPase)
- MTMR7 (myotubularin related protein 7)
- COL1A1 (collagen type I alpha 1 chain)
- NR4A2 (nuclear receptor subfamily 4 group A member 2)
- PTMA (prothymosin alpha)
- DDX52 (DExD-box helicase 52)

Down-regulated or lower (57):
- ADH7 (alcohol dehydrogenase 7 (class IV), mu or sigma polypeptide)
- AHNAK (AHNAK nucleoprotein)
- AK2 (adenylate kinase 2)
- AKR1C1 (aldo-keto reductase family 1 member C1)
- AP1M2 (adaptor related protein complex 1 subunit mu 2)
- ARHGAP15 (Rho GTPase activating protein 15)
- ARIH2 (ariadne RBR E3 ubiquitin protein ligase 2)
- ATXN7L1 (ataxin 7 like 1)
- B3GALT1 (beta-1,3-galactosyltransferase 1)
- B4GALT7 (beta-1,4-galactosyltransferase 7)
- BABAM2 (BRISC and BRCA1 A complex member 2)
- BAHCC1 (BAH domain and coiled-coil containing 1)
- BECN1 (beclin 1)
- BGN (biglycan)
- BMAL1 (basic helix-loop-helix ARNT like 1)
- C2 (complement C2)
- CAMK2B (calcium/calmodulin dependent protein kinase II beta)
- CAPZB (capping actin protein of muscle Z-line subunit beta)
- CASP3 (caspase 3)
- CD24 (CD24 molecule)
- CD82 (CD82 molecule)
- CDK5RAP3 (CDK5 regulatory subunit associated protein 3)
- CDKN2D (cyclin dependent kinase inhibitor 2D)
- CENPM (centromere protein M)
- CENPS (centromere protein S)
- CEP135 (centrosomal protein 135)
- CLDN7 (claudin 7)
- CLN5 (CLN5 lysosomal BMP synthase)
- COPB2 (coat protein complex I subunit beta 2)
- DMAC2L (distal membrane arm assembly component 2 like)
- ELF5 (E74 like ETS transcription factor 5)
- EPB41L2 (erythrocyte membrane protein band 4.1 like 2)
- F11R (F11 receptor)
- FERMT2 (FERM domain containing kindlin 2)
- FOXG1 (forkhead box G1)
- GABRR2 (gamma-aminobutyric acid type A receptor subunit rho2)
- GATA3 (GATA binding protein 3)
- GMIP (GEM interacting protein)
- GNPDA1 (glucosamine-6-phosphate deaminase 1)
- HROB (homologous recombination factor with OB-fold)
- IFNA2 (interferon alpha 2)
- IKBKE (inhibitor of nuclear factor kappa B kinase subunit epsilon)
- JMJD6 (jumonji domain containing 6, arginine demethylase and lysine hydroxylase)
- MMP1 (matrix metallopeptidase 1)
- NRAS (NRAS proto-oncogene, GTPase)
- NTRK2 (neurotrophic receptor tyrosine kinase 2)
- NUP133 (nucleoporin 133)
- PCM1 (pericentriolar material 1)
- PRR15L (proline rich 15 like)
- PTPRK (protein tyrosine phosphatase receptor type K)
- RFX5 (regulatory factor X5)
- RPN1 (ribophorin I)
- TFDP1 (transcription factor Dp-1)
- TIAM1 (TIAM Rac1 associated GEF 1)
- TRPV6 (transient receptor potential cation channel subfamily V member 6)
- UBE2L6 (ubiquitin conjugating enzyme E2 L6)
- USP14 (ubiquitin specific peptidase 14)
